Gene set: Sildenafil-14.6 mg/kg in Saline-Rat-Liver-5d
Species: Rattus norvegicus
Database: Enrichr library DrugMatrix
Set type: genes differentially expressed in rat or human cells and tissues after a compound
Resource: https://ntp.niehs.nih.gov/drugmatrix/

Up-regulated or higher (331):
Abcb11, Abcc2, Abhd14b, Acaa2, Acadm, Acadvl, Acox2, Acsl1, Acsl4, Adi1, Adora3, Adss2, Ahcy, Ak3, Akr1d1, Akr7a3, Alad, Alb, Aldh3a2, Amacr, Ammecr1l, Ankrd46, Apcs, Apoa5, Apoe,
Arf4, Atp5mc3, Atp5pb, Atp6ap2, Baat, Bcap31, Bet1, Brd2, Bri3, Bzw1, C13h1orf115, C1qbp, C4bpa, C4bpb, Canx, Ccl22, Cdc42, Cdk9, Cdo1, Cdv3l1, Cenatac, CES5, Churc1, Cideb, Cisd1,
Clp1, Clu, Cmpk1, Cnn3, Coa5, Comt, Copa, Cp, Cpb2, Cpq, Cpt1a, Csad, Csnk1d, Cth, Ctsc, Cul3, Cxcl9, Cxxc5, Cyb5a, Cycs, Cyp1a1, Cyp2a2, Cyp2c11, Cyp3a18, Cyp3a23-3a1,
Cyp3a9, Ddx6, Decr1, Degs1, Dennd5a, Derl1, Dhtkd1, Dio1, Dmgdh, Dnaja2, Dnajb9, Dpyd, Dram2, Dsp, Dstn, Dusp7, Ebp, Ei24, Emc3, Enpp2, Ephx1, Erlin1, Fabp7, Fads1, Fam3a,
Farsb, Fbp1, Fbxw11, Flna, Fmo1, Fmo5, Fndc3b, Ftcd, Gamt, Gars1, Gc, Gclm, Gdi2, Ghdc, Gjb1, Glod5, Gls2, Gne, Gnmt, Gnpnat1, Grhpr, Gsr, Gsta2, Gstm1, Gstt3,
Gys2, Hacd2, Hacl1, Hadh, Hal, Hao2, Hcrt, Hdip1, Herpud1, Hprt1, Hrk, Hsd17b2, Hsd17b6, Hspa5, Hspa8, Hspb8, Icam1, Immt, Inmt, Inpp5b, Ipo7, Itih3, Itm2c, Ivns1abp, Jade1,
Jkamp, Kdelr2, Pnp, Klkb1, Kynu, Lars1, LOC679725, Lrp1, Lrp11, Ltn1, Lurap1l, Mal2, Manf, Maob, Map2k5, Marchf6, Mat1a, Mat2b, Mbl1, Mcee, Mdh2, Mgat2, Mgat4b, Mgst1, Mpc1,
Mpst, Mrpl17, Mrpl18, Mrps5, Msmo1, Mtarc2, Mtch2, Mtpn, Mtss1, Myadm, Ndel1, Ndufb11, Nedd4, Nfe2l2, Nherf1, Nipsnap3a, Nit2, Nlgn2, Nqo1, Nr1i2, Nrep, Nsdhl, Nup35, Oaf, Ola1,
Orm1, Osgin1, P4hb, Pabir1, Papola, Papolb, Pbld1, Pcbp1, Pccb, Pdcd6ip, Pdk2, Pecr, Perp, Pex19, Pgap6, Pgrmc1, Pigr, Pitpnb, Plg, Pc, Polr2i, Popdc2, Ppa1, Ppif, Ppp1cc,
Ppp2r1b, Ppp2r5e, Ppp3r1, Prdx1, Prdx4, Proc, Psma1, Psma6, Pth, Pyroxd2, Rarres2, Rdh7, Retreg1, Retsat, RGD1309362, RGD1564906, RGD1565157, Rmdn3, Rmnd1, Rmnd5a, Rnf128, Rnf181, Rnf19a, Rnf5, Rnls,
Rpl12, Rpl23, Rps15, Rps20, Rras, Rufy1, Sar1b, Sc5d, Scp2, Sdcbp, Sdf4, Sdhb, Sds, Sec11a, Sec22b, Sec23b, Selenop, Serp1, Serpina3c, Serpina3n, Serpind1, Shb, Slc10a1, Slc19a2, Slc25a10,
Slc25a20, Slc25a30, Slc27a2, Slc2a2, Slc31a1, Slc37a4, Slc38a3, Slc39a4, Slc6a13, Slco1a1, Slco2b1, Smim14, Smpd1, Snx3, Snx5, Spcs3, Srm, Srsf11, Stac3, Stap2, Stat3, Stmp1, Stradb, Stt3b, SULT1C1,
Sypl1, Tardbp, Tcp1, Tgoln2, Thada, Timm8a1, Tm4sf4, Tmed10, Tmed2, Tmem14c, Tmem176a, Tmt1a, Tomm22, Tram1, Trappc13, Tspan12, Ube2b, Ubl3, Ugdh, Ugp2, Ugt2b15, Urah, Uso1, Usp18, Vps29,
Vtn, Wbp2, Xylb, Yipf5, Zfand6, Zfp36l1

Down-regulated or lower (269):
Aadat, Abat, Abcc6, Acaa1b, Acadl, Acat1, Acp2, Acyp1, Adh1c, Adhfe1, Adipor2, Adra1b, Adra2b, Agpat2, Aif1, Akr1a1, Aldh6a1, Amfr, Apoa1, Apoa2, Apoc1, Apoo, Arl1, As3mt, Asgr2,
Aspg, Tat, Atp1b1, Atp5f1a, Atp5f1c, Atp5mc1, Atp5mf, Atp5po, Atp6v0b, Avpr1a, Azgp1, Bach1, Bckdhb, Bmal1, Bola1, Btg2, C1h9orf85, C1qa, C1qc, C3, Ca3, Cavin3, Cbs, Ccl6, Cd14,
Cd302, Cd74, Cdc50a, Cdh17, Ces1c, Cfi, Chchd3, Chdh, Chka, Clpx, Clta, Cmtr1, Cops9, Cox5a, Cox7b, Creg1, Crot, Csrp1, Cyp2c22, Cyp2c6, Cyp2e1, Cyp2f4, Cyp4f6, Cyp7a1, Dapk1,
Dcaf4, Depp1, Dexi, Dgat2, Dnase1l3, Ebpl, Eef1b2, Eef2, Enpp3, Erp29, Etfb, Ethe1, F10, Fabp1, Fahd1, Fam120a, Fam162a, Fbxo9, Fbxw5, Fetub, Fh, Fkbp11, Fth1, G0s2, G6pc1,
Gabarap, Gbe1, Gck, Gckr, Glyatl2, Gsta3, H1f0, Hibadh, Hmga2, Hnrnpk, Hnrnpm, Hp, Hrg, Hsd17b10, HSD3B, Hspe1, Ier2, Ifrd1, Inhbe, Insig2, Ip6k1, Isca2, Kmo, Lamp1, Lamp2,
Lcat, Ldha, Ldhal1, Lipc, Litaf, LOC120101643, Ltap1, Mfsd2a, Mgat3, Mgmt, Mif, Mrpl15, Mrpl27, Mtarc1, Napa, Ndufa10l1, Ndufa3, Ndufa5, Ndufb10, Ndufb5, Ndufb7, Ndufb8, Ndufs2, Ndufv2, Nedd8,
Nit1, Nme2, Notch2, Nptxr, Nr1h3, Nt5e, Nudt4, Pacc1, Park7, Pck1, Pdcd2, Pdia3, Peli1, Pex13, Pgk1, Phb2, Pkdcc, Plaat3, Plbd1, Pmvk, Pnrc1, Pon1, Pon2, Ppdpf, Ppp1r3c,
Ppp4r3a, Prelid1, Prodh1, Prodh2, Prph, Psma4, Psma5, Psmb10, Psmb3, Psmb9, Psmc2, Psmc4, Psme1, Psme2, Psmg1, Pts, Pxmp2, Pxmp4, Rab17, Rab38, Ran, Rbis, Rbm8a, Rbp1, Reep6,
Rida, Rnase4, Rnaset2, Rpl10, Rpl10a, Rpl29, Rpl32, Rpl39, Rpl6, Rps10, Rps11, Rps17, Rps19, Rps3a, Rps6, Rps8, Rpsa, Samm50, Sdf2l1, Sephs2, Serpina10, Serpina3m, Shmt2, Sigmar1, Slc22a1,
Slc25a25, Slc38a2, Smad5, Snw1, Sod1, Sod2, Son, Sparc, Spp2, Srd5a1, Srsf5, St3gal6, Stmn1, Sult1a1, Sult1e1, Sult2a1, Sumo3, Swi5, Tacr1, Taldo1, Timm10, Tm9sf2, Tmed9, Tmem11, Tmem150a,
Tmem183a, Tmem205, Tmem223, Tmem256, Tpsb2, Tpt1, Tsc22d1, Tsku, Tspan31, Tst, Txn1, Tyrobp, Ube2l6, Uqcrh, Vmp1, Wbp1l, Xpc, Ybx1, Zfp638
